Set: SCOC
Organism: Homo sapiens
Source: Harmonizome dataset CM4AI KOLF21J CRISPRi Gene Perturbation Atlas
Set type: gene perturbation
Association: gene-gene perturbation associations by differential expression of gene A following perturbation of gene B
Measurement: gene expression by RNA-seq
short coiled-coil protein. This gene encodes a short coiled-coiled domain-containing protein that localizes to the Golgi apparatus. The encoded protein interacts with ADP-ribosylation factor-like proteins. Pseudogenes of this gene are found on chromosomes 1 and 14. Alternative splicing results in multiple transcript variants. [provided by RefSeq, Apr 2009] (NCBI Entrez Gene Database, 60592)

Increased expression (308):
TNFRSF6B, SPRR1B, NRROS, PTGER4, ZNF556, HCST, MGARP, C9orf152, TNS4, LCN12, KIAA2012, CD68, YY2, SOWAHB, SLC23A3, MID2, LBP, PRELP, GLUD2, MYRF, PKP1, HES3, OR2B6, SLC4A9, SGPP2,
SLC25A41, AIFM3, RCSD1, XCL1, OPRL1, GNG13, LONRF3, LRRC63, ZNF563, RNASE6, PCDHGA11, BTBD19, PFKFB1, PODN, SPDEF, RHOJ, RHOV, G6PC2, PSD2, ABRA, DBP, FGF8, FGF7, GAD2, HBZ,
NCCRP1, PTK6, IL2RB, IL2RA, PRDM13, KISS1R, SPN, GSTT2, MYL5, TPPP, ITIH4, SLC22A7, NRGN, COXFA4L2, DDC, GBP4, GBP3, UNC93A, CLDN14, VN1R1, MGAM, CXCL13, HTRA4, RD3, SMLR1,
CYLC2, DOK2, MT3, CES4A, MISP3, CATSPERH, LOC114841035, LOC122526780, LOC124904542, SPDYE12, CFAP90, FNDC11, ITPRID1, MPIG6B, CCDC163, CCN5, GUCY1A1, CCN3, ZNF441, LY6H, REP15, IZUMO1, ZNF99, ZNF98, ARHGDIB,
SIX3, TNFRSF13B, SLC5A9, CDH6, ADAMTS9, AKR7L, SCG2, CTRL, GNLY, IL36G, PCDHB13, TSGA10IP, GATA1, UBE2QL1, MS4A5, OOSP1, CCR7, EXOC3L2, C6orf118, C1QL4, TLR8, FLT3LG, SIM2, PTP4A1, CLIP4,
HEATR9, TMIGD3, ZNF843, HSPB2, OR3A3, NBPF8, LRRK2, IL1A, C2CD4B, CASS4, CAGE1, NDNF, KLK3, ASTL, AICDA, FZD9, MAPK15, TBX1, ECM1, KMO, DNAJC22, AGR3, SAMD7, RUFY4, CLEC4G,
SMIM22, RSAD2, OR56A3, LCNL1, WFDC1, FAM163A, POF1B, EBLN1, UBQLNL, CDHR4, LCN2, KRTAP5-11, GOLGA6B, DYTN, NPBWR1, SERINC4, OAZ3, SPTBN5, NACA2, OLFML1, CCDC154, FNDC8, CCL25, LCN1, LOXL4,
POU5F2, ADAM29, LAMB3, OR13G1, TGM4, RIBC2, ZNF319, THEM6, CLEC1A, CNGB1, CD300A, SHISA3, ZFP36, ASCL5, NLRP7, UPK2, ZNF396, ZNF404, CLNK, GCNT3, PSMB9, CISH, CLCNKB, DMRTC1, ACTR3C,
SCNN1B, TPPP2, ADGRF5, EPO, POU3F2, SLC17A8, ITGB7, CARD6, ACKR2, KIFC2, AQP1, ITPKA, CTSO, KCNH3, REEP1, PIK3R6, TMEM31, IP6K3, CD8B, PTGDS, TIGD2, SLFNL1, NOXRED1, SLC30A5, C1QTNF12,
MYT1, CRYGS, OR2H2, UBAP1L, TMEM154, RASA4B, ARHGEF6, RBP2, ADAR, POGLUT3, SH2D4B, GABRP, ZNF266, SF3B4, ENY2, CHST6, TTN, PTN, SLC1A1, AMFR, HYAL3, RBAK, CSPG5, ARSL, ULBP3,
ADRA2C, LNPEP, OXSM, GMPS, GTF2IRD2, EIF3M, RCAN2, APOO, C4orf50, CCDC68, MNS1, ALK, TLCD3B, GPR160, PRAF2, TNS1-AS1, RASSF5, FCRL5, SATB2, RXRA, NDUFB10, ICE1, BANF1, PIERCE1, RPL27,
CKAP2, ACSL3, NRXN2, RIMOC1, MSANTD3, PRXL2C, MCM6, PDK3, SOD2, ANP32B, ALG13, ALKBH5, SLIRP, RPL31, SSNA1, FLVCR2, TXLNA, TOMM22, GOLM1, DDX50, PHF2, TPR, PKD1, NCOR2, MYLIP,
HDAC9, FDX2, NEIL2, ATF7IP2, CDK16, GNG10, H2BC14, TYK2

Decreased expression (142):
- CDC42EP4 (CDC42 effector protein 4)
- P2RY12 (purinergic receptor P2Y12)
- AHNAK (AHNAK nucleoprotein)
- AKR1E2 (aldo-keto reductase family 1 member E2)
- ADORA1 (adenosine A1 receptor)
- ACCS (1-aminocyclopropane-1-carboxylate synthase homolog (inactive))
- MYB (MYB proto-oncogene, transcription factor)
- CR1 (complement C3b/C4b receptor 1 (Knops blood group))
- FES (FES proto-oncogene, tyrosine kinase)
- SGK2 (serum/glucocorticoid regulated kinase 2)
- BIK (BCL2 interacting killer)
- KCNJ13 (potassium inwardly rectifying channel subfamily J member 13)
- NUTM2G (NUT family member 2G)
- HGD (homogentisate 1,2-dioxygenase)
- JSRP1 (junctional sarcoplasmic reticulum protein 1)
- IL21R (interleukin 21 receptor)
- DCAF12L2 (DDB1 and CUL4 associated factor 12 like 2)
- F11 (coagulation factor XI)
- FGF16 (fibroblast growth factor 16)
- CCR10 (C-C motif chemokine receptor 10)
- SMKR1 (small lysine rich protein 1)
- AADACL3 (arylacetamide deacetylase like 3)
- IL6ST-DT (IL6ST divergent transcript)
- CBX8 (chromobox 8)
- LPIN3 (lipin 3)
- AOC2 (amine oxidase copper containing 2)
- TAMALIN (trafficking regulator and scaffold protein tamalin)
- CCDC152 (coiled-coil domain containing 152)
- SLC49A3 (solute carrier family 49 member 3)
- CNR1 (cannabinoid receptor 1)
- ZBTB7B (zinc finger and BTB domain containing 7B)
- SPMIP3 (sperm microtubule inner protein 3)
- MASP1 (MBL associated serine protease 1)
- RASD2 (RASD family member 2)
- GTSF1 (gametocyte specific factor 1)
- FOSL2 (FOS like 2, AP-1 transcription factor subunit)
- RASGRP3 (RAS guanyl releasing protein 3)
- CATSPER4 (cation channel sperm associated 4)
- CER1 (cerberus 1, DAN family BMP antagonist)
- C1QTNF2 (C1q and TNF related 2)
- GDPD4 (glycerophosphodiester phosphodiesterase domain containing 4)
- MROH9 (maestro heat like repeat family member 9)
- GSAP (gamma-secretase activating protein)
- RAB3A (RAB3A, member RAS oncogene family)
- ATXN7L3 (ataxin 7 like 3)
- CLCN4 (Cl-/H+ antiporter 4)
- COA4 (cytochrome c oxidase assembly factor 4 homolog)
- VWA1 (von Willebrand factor A domain containing 1)
- CTDSP1 (CTD small phosphatase 1)
- ZNF32 (zinc finger protein 32)
- RHOBTB3 (Rho related BTB domain containing 3)
- DHRS12 (dehydrogenase/reductase 12)
- NAGK (N-acetylglucosamine kinase)
- ARRDC4 (arrestin domain containing 4)
- JMJD7 (jumonji domain containing 7)
- TMEM79 (transmembrane protein 79)
- TCEAL1 (transcription elongation factor A like 1)
- MAOB (monoamine oxidase B)
- ZBTB47 (zinc finger and BTB domain containing 47)
- NDC1 (NDC1 transmembrane nucleoporin)
- CCNF (cyclin F)
- ANKRD40 (ankyrin repeat domain 40)
- DSEL (dermatan sulfate epimerase like)
- CITED2 (Cbp/p300 interacting transactivator with ED-rich tail 2)
- ALDH1A3 (aldehyde dehydrogenase 1 family member A3)
- TNFSF11 (TNF superfamily member 11)
- PLXDC2 (plexin domain containing 2)
- SMARCC2 (SWI/SNF related BAF chromatin remodeling complex subunit C2)
- PEPD (peptidase D)
- TMED1 (transmembrane p24 trafficking protein 1)
- KIAA0825 (KIAA0825)
- CCDC136 (coiled-coil domain containing 136)
- RAF1 (Raf-1 proto-oncogene, serine/threonine kinase)
- RXYLT1 (ribitol xylosyltransferase 1)
- CHST8 (carbohydrate sulfotransferase 8)
- B3GALT1 (beta-1,3-galactosyltransferase 1)
- TESC (tescalcin)
- NCLN (nicalin)
- KLC3 (kinesin light chain 3)
- CORO1A (coronin 1A)
- HMMR (hyaluronan mediated motility receptor)
- TOR1AIP1 (torsin 1A interacting protein 1)
- ZNF678 (zinc finger protein 678)
- APOLD1 (apolipoprotein L domain containing 1)
- IL18BP (interleukin 18 binding protein)
- PLXND1 (plexin D1)
- PRKCB (protein kinase C beta)
- CHD7 (chromodomain helicase DNA binding protein 7)
- SCAMP5 (secretory carrier membrane protein 5)
- ZBTB48 (zinc finger and BTB domain containing 48)
- ZNF629 (zinc finger protein 629)
- MAGI3 (membrane associated guanylate kinase, WW and PDZ domain containing 3)
- PRX (periaxin)
- MELTF (melanotransferrin)
- SNCAIP (synuclein alpha interacting protein)
- GPR3 (G protein-coupled receptor 3)
- TBC1D2 (TBC1 domain family member 2)
- SIT1 (signaling threshold regulating transmembrane adaptor 1)
- CGRRF1 (cell growth regulator with ring finger domain 1)
- TECPR1 (tectonin beta-propeller repeat containing 1)
- HDLBP (high density lipoprotein binding protein)
- SPRING1 (SREBF pathway regulator in golgi 1)
- ATXN7L2 (ataxin 7 like 2)
- ATP6V1G2 (ATPase H+ transporting V1 subunit G2)
- MDM4 (MDM4 regulator of p53)
- ERCC3 (ERCC excision repair 3, TFIIH core complex helicase subunit)
- CLTC (clathrin heavy chain)
- VPS26C (VPS26 endosomal protein sorting factor C)
- SVOPL (SVOP like)
- DSCAML1 (DS cell adhesion molecule like 1)
- UPF3A (UPF3A regulator of nonsense mediated mRNA decay)
- CASP3 (caspase 3)
- MTM1 (myotubularin 1)
- SSR1 (signal sequence receptor subunit 1)
- SCOC (short coiled-coil protein)
- KIT (KIT proto-oncogene, receptor tyrosine kinase)
- EXOC3 (exocyst complex component 3)
- NACC2 (NACC family member 2)
- SMARCD2 (SWI/SNF related BAF chromatin remodeling complex subunit D2)
- MPHOSPH8 (M-phase phosphoprotein 8)
- SATB1 (SATB homeobox 1)
- KSR1 (kinase suppressor of ras 1)
- ZMYM2 (zinc finger MYM-type containing 2)
- ETS1 (ETS proto-oncogene 1, transcription factor)
- OVOL2 (ovo like zinc finger 2)
- CEP72 (centrosomal protein 72)
- ROBO2 (roundabout guidance receptor 2)
- PBX3 (PBX homeobox 3)
- ZSWIM1 (zinc finger SWIM-type containing 1)
- STPG4 (sperm-tail PG-rich repeat containing 4)
- SCRN2 (secernin 2)
- SH3RF1 (SH3 domain containing ring finger 1)
- SMG6 (SMG6 nonsense mediated mRNA decay factor)
- MAN2B2 (mannosidase alpha class 2B member 2)
- PLAAT5 (phospholipase A and acyltransferase 5)
- PLSCR4 (phospholipid scramblase 4)
- LRBA (LPS responsive beige-like anchor protein)
- POLR1A (RNA polymerase I subunit A)
- RDH11 (retinol dehydrogenase 11)
- ANKS6 (ankyrin repeat and sterile alpha motif domain containing 6)
- IPO4 (importin 4)
- DNAJB9 (DnaJ heat shock protein family (Hsp40) member B9)
